# CPC004 HA1E 24H-fluspirilen-10.0

Organism: Homo sapiens
Source: Enrichr library LINCS L1000 Chem Pert
Set type: genes differentially expressed after treatment with a drug or compound
Resource: https://clue.io/

Up-regulated or higher (49):
ABL1, AJAP1, APOE, ARHGAP28, ATN1, ATXN1, BATF, CA12, CACYBP, CBFA2T2, CCL17, CD84, CDK2, CDS2, CFAP45, CHRDL1, CLCN7, CLPX, COL6A3, CRISP1, DLGAP1, DLGAP4, DNAJC9, DSG2, EP400,
EPRS1, FAM182B, GMNN, GNB5, GPR12, GSDME, H2AC11, HHLA1, HLTF, HTR5A, IER3IP1, IGHM, KRT31, LST1, MSH6, NAXD, NFATC3, NOTCH1, PMAIP1, PTK2B, RECK, SASH3, SMC1A, STK10

Down-regulated or lower (27):
AASS, AJAP1, ANXA11, AP3D1, APC2, ARL6IP1, ASMT, BAIAP3, CALM1, CLSTN1, CORIN, DRAM1, DTNA, EIF3M, F7, GADD45B, GRN, HAVCR1, HTT, KRT12, LSM14A, NOLC1, PMS2P5, PSMC4, REX1BD,
SNHG20, XBP1
